Organism: Homo sapiens
Source: Harmonizome dataset LINCS L1000 CMAP Chemical Perturbation Consensus Signatures
Set type: small molecule perturbation
Association: gene-small molecule associations by differential expression of gene following small molecule perturbation
Measurement: gene expression by L1000 assay

Increased expression (186):
ESPL1, TOP2A, RAB22A, LMNB1, KIFC1, SYNRG, ZMYM3, MOB1A, BUB1, PSMC1, MSH6, LRRC36, RRM1, RPA2, BAZ1B, CCNF, CKAP5, NDC80, B4GALT5, GLO1, AFG3L2, TROAP, KDM1A, KIF11, TMEM35A,
VDAC2, SELENOP, PSRC1, NSF, APOL1, GPR153, BUB1B, TBK1, RNASEL, PRKY, ZNF204P, TPX2, OR3A3, AOC1, CENPF, KIF18B, GPSM2, CKAP2, FBXO9, DNA2, ZBED5, KPNA2, TASOR, ICMT, ADCYAP1,
SMARCE1, NOX1, SUPT16H, AURKA, DHX9, GMPS, ATP5F1A, TCEA2, RPRM, CRYGB, APPBP2, TARDBP, SEPTIN7, CST7, HMGB3, CEP250, CCR5, PSMA2, LINC00623, CRKL, PRORP, GIPR, MRM2, SAMD14, FASLG,
ZNF671, CTF1, KHDRBS1, PLEK, TLR3, PHLDB1, RBMX, LY6G6D, NXF3, AURKB, VSNL1, PSMD3, KDM3B, ANGPTL4, CCL8, STMN1, UNG, RNASE1, NHLH2, SPAG5, SPDL1, DMXL1, KCND1, HROB, C2,
RESF1, MCM3, B3GALT4, MNDA, ASPA, GBP1, ARHGAP11A, HPS6, OLFM1, CPSF4, CSE1L, KIF2C, EFCAB14, SLC25A28, RMI1, INTS5, TDRD12, CCNG1, ASF1B, ILK, CAPN3, RACGAP1, NDUFS3, NAE1, ARNT,
NUP107, ZNF451, XPO1, PRC1, VENTX, DDX23, TMEM9B, EIF4EBP2, MATK, LSAMP, CEP55, FOLR2, TYRO3, DDX52, ZBTB14, PPP1R12A, CCHCR1, MC1R, GINS1, TAS2R13, FKBPL, ZNF528, LIG1, CLASP2, SACM1L,
SDHB, GSTM4, FAM20B, BTG2, CTDP1, PSTPIP2, ASH2L, USP14, C14orf93, BAZ1A, CDC5L, RARS1, ZNF839, RHOT1, KPNA3, TDP1, VAMP3, CUL1, GZMB, CDCA8, FEM1B, COG4, TWF1, GNAL, PPP1R17,
WEE1, C5orf15, CEP192, IHH, PAK4, PLK1, ATP6V0E1, C11orf21, ZNF672, DPY19L1P1, AOAH

Decreased expression (173):
TRIB3, PPP1R15A, STC2, VPS37B, EIF4EBP1, XBP1, HERPUD1, FOSL1, CD55, MANF, DKK1, HYOU1, ATP2B1, DDIT4, IER5, UGDH, PPIB, PGCKA1, BAG3, ATF4, LTBR, FKBP11, HSPA6, CRELD2, FICD,
FN1, GMPPA, NR4A3, PCGF1, SLC43A3, ARMCX3, NFKBIE, AGR2, BTG1, DUSP5, H1-0, TCHH, ACSL3, DYRK3, CYP51A1, CBLL1, FKBP1A, DAP, SLC38A1, HSPA5, IL1B, SDF2L1, ICAM2, KDM6B, RRP12,
CHORDC1, KRT34, KLF9, ADGRE2, PDGFA, SH2D3C, PLVAP, TSC22D3, OPN3, LDLR, FDFT1, PRNP, RPL36AL, NFKB2, HMGCS1, ODR4, UGGT2, SSX3, CHD1, KRT33A, DNAJB9, KCTD5, CHKA, ADGRE5, PCK2,
SH2B3, UPP1, TCEAL9, CAPN6, CENPBD2P, SPHK1, ARHGEF2, PPCDC, RIOX2, CEBPB, BBIP1, CBLB, CYP27B1, LONRF3, ASNS, IL11, REL, IARS1, SPRY1, YARS1, FCMR, KATNB1, CD52, TXNRD1, ST6GALNAC4,
MAGEC1, SMOX, TRMT1, MZB1, MORC4, MARK2, TRIM8, DPM2, CHST7, LCE2B, JMJD6, RAB31, MAP3K13, USP4, ANKRD28, SH3BGRL3, HSPA1A, GRB10, GOT1, DNAJB1, KRT38, FLCN, PLK3, CDKN2A, PLAC1,
DNAJB2, PLXNA2, SLC6A14, AKR1C1, ASB7, SHMT2, ICAM1, FZD7, MSMO1, LILRP2, IFRD1, SULT1C2, R3HDM4, OAT, SPINK2, MAFF, TNFAIP3, PHLDA1, CRY1, PTPRE, HSD17B7, DDX10, WDR45, CD44, FABP7,
PIGA, MOCOS, CNOT7, MREG, G0S2, TSC22D2, BMAL1, TIMP3, DOCK5, ATG101, CEBPG, ERO1B, SLC7A11, IL1A, DNAJC10, SLC25A37, AZGP1P1, KYNU, IL5RA, RAB7A, CHRNA9, SKIL, DHCR7

Gene list: BRD-K91937280
